MK-3903_C-33 A
Homo sapiens, Harmonizome dataset Tahoe Therapeutics Tahoe 100M Perturbation Atlas

MK-3903 perturbation in C-33 A cell line (Tahoe Therapeutics)

Set type: drug perturbation
Association: gene-drug perturbation associations by differential expression of gene following drug perturbation
Measurement: gene expression by RNA-seq

Increased expression (100):
SLIT2, ERBB4, HSP90AA1, TENM3, ZNF608, COL5A2, NEBL, NR4A3, HSP90AB1, EEF1A1, GBE1, CTNNA2, MLLT10, USP9X, VMP1, DST, LRBA, ARIH1, ARHGAP32, EEF2, HSP90B1, KTN1, SOX5, JMJD1C, MLIP,
KMT2C, P4HA1, ZSWIM6, CELF2, CENPF, NFIA, NFAT5, EXT1, SIK3, SRRM2, HUWE1, UBR4, HSPA8, PHLPP1, ZNF638, USP34, PRKDC, ATP11A, NBEAL1, AGAP1, MKI67, ASH1L, UBR5, MED13, TOX,
HNRNPA2B1, CDH18, JUN, HNRNPR, HNRNPC, TEAD1, SMYD3, WLS, ERO1A, TRIO, BNC2, VCL, SFPQ, ENO1, CLTC, SMG1, DENND1A, SPDYA, NPM1, SEMA3D, PCM1, EIF4G3, PHF21A, TAF15, TAS2R14,
MACF1, RAPGEF2, ERC1, ARID1B, PAPOLA, HOMER1, WNK1, DSCAM, SPTAN1, FMNL2, SON, VEGFC, PRRC2C, TBC1D5, ASCC3, SET, RCC1, AGO3, RERE, HNRNPA1, SYNE2, SRRM1, SRSF4, EIF3A, TBL1X

Decreased expression (100):
- NPAS3 (neuronal PAS domain protein 3)
- RAD51B (RAD51 paralog B)
- RPL35A (ribosomal protein L35a)
- ALDH7A1 (aldehyde dehydrogenase 7 family member A1)
- IFI6 (interferon alpha inducible protein 6)
- RPLP1 (ribosomal protein lateral stalk subunit P1)
- RPL38 (ribosomal protein L38)
- RPS6 (ribosomal protein S6)
- HMGB1 (high mobility group box 1)
- TMSB10 (thymosin beta 10)
- WDR45B (WD repeat domain 45B)
- RPL23 (ribosomal protein L23)
- PTMA (prothymosin alpha)
- RPS3 (ribosomal protein S3)
- MAP3K14 (mitogen-activated protein kinase kinase kinase 14)
- SLF1 (SMC5/6 complex localization factor 1)
- MYL12B (myosin light chain 12B)
- RPL34 (ribosomal protein L34)
- RPL26 (ribosomal protein L26)
- RPS29 (ribosomal protein S29)
- SOX4 (SRY-box transcription factor 4)
- KDM3A (lysine demethylase 3A)
- MYL12A (myosin light chain 12A)
- TPT1 (tumor protein, translationally-controlled 1)
- RPS28 (ribosomal protein S28)
- S100A9 (S100 calcium binding protein A9)
- RPS27A (ribosomal protein S27a)
- RPLP2 (ribosomal protein lateral stalk subunit P2)
- RPL28 (ribosomal protein L28)
- CADM2 (cell adhesion molecule 2)
- RPS13 (ribosomal protein S13)
- RPS24 (ribosomal protein S24)
- RPS8 (ribosomal protein S8)
- VDAC1 (voltage dependent anion channel 1)
- ZFP36L1 (ZFP36 like 1 zinc finger CCCH-type)
- RAB6A (RAB6A, member RAS oncogene family)
- HELZ2 (helicase with zinc finger 2)
- MT2A (metallothionein 2A)
- RPS21 (ribosomal protein S21)
- RPL30 (ribosomal protein L30)
- SLC7A1 (solute carrier family 7 member 1)
- SMURF1 (SMAD specific E3 ubiquitin protein ligase 1)
- VIM (vimentin)
- RPS11 (ribosomal protein S11)
- HLA-B (major histocompatibility complex, class I, B)
- RPL31 (ribosomal protein L31)
- SOX2 (SRY-box transcription factor 2)
- RPS19 (ribosomal protein S19)
- GRID2 (glutamate ionotropic receptor delta type subunit 2)
- NAP1L1 (nucleosome assembly protein 1 like 1)
- ZFP64 (ZFP64 zinc finger protein)
- RPL37A (ribosomal protein L37a)
- PFN1 (profilin 1)
- SLC25A5 (solute carrier family 25 member 5)
- RPS25 (ribosomal protein S25)
- ANAPC5 (anaphase promoting complex subunit 5)
- LRRFIP1 (LRR binding FLII interacting protein 1)
- PTPRF (protein tyrosine phosphatase receptor type F)
- CAVIN1 (caveolae associated protein 1)
- DDX17 (DEAD-box helicase 17)
- RPS4X (ribosomal protein S4 X-linked)
- PCDH11X (protocadherin 11 X-linked)
- PRKRIP1 (PRKR interacting protein 1)
- FAM222B (family with sequence similarity 222 member B)
- ACTG1 (actin gamma 1)
- CAP1 (cyclase associated actin cytoskeleton regulatory protein 1)
- RFLNA (refilin A)
- RPL35 (ribosomal protein L35)
- ESF1 (ESF1 nucleolar pre-rRNA processing protein)
- FOXK2 (forkhead box K2)
- EEF1B2 (eukaryotic translation elongation factor 1 beta 2)
- RPLP0 (ribosomal protein lateral stalk subunit P0)
- YWHAB (tyrosine 3-monooxygenase/tryptophan 5-monooxygenase activation protein beta)
- IMMT (inner membrane mitochondrial protein)
- ZMYND8 (zinc finger MYND-type containing 8)
- RPS23 (ribosomal protein S23)
- RPL27A (ribosomal protein L27a)
- FKBP10 (FKBP prolyl isomerase 10)
- RPS27 (ribosomal protein S27)
- EGR1 (early growth response 1)
- CDC73 (cell division cycle 73)
- ATP5F1E (ATP synthase F1 subunit epsilon)
- ENOSF1 (enolase superfamily member 1)
- INSR (insulin receptor)
- FTL (ferritin light chain)
- SINHCAF (SIN3-HDAC complex associated factor)
- FAM162A (family with sequence similarity 162 member A)
- TUBB (tubulin beta class I)
- WSB1 (WD repeat and SOCS box containing 1)
- NR2F1 (nuclear receptor subfamily 2 group F member 1)
- GADD45A (growth arrest and DNA damage inducible alpha)
- ID4 (inhibitor of DNA binding 4)
- DHRSX (dehydrogenase/reductase X-linked)
- RPL12 (ribosomal protein L12)
- MIDN (midnolin)
- TRMT112 (tRNA methyltransferase activator subunit 11-2)
- TAF1D (TATA-box binding protein associated factor, RNA polymerase I subunit D)
- HIBADH (3-hydroxyisobutyrate dehydrogenase)
- S100A10 (S100 calcium binding protein A10)
- RPS20 (ribosomal protein S20)
